Organism: Homo sapiens
Source: Harmonizome dataset LINCS L1000 CMAP CRISPR Knockout Consensus Signatures
Set type: gene perturbation
Association: gene-gene associations by differential expression of gene A following perturbation of gene B
Measurement: gene expression by L1000 assay

Increased expression (250):
XIC, H2BC12, HSPA1A, CFB, TBC1D9, ALDH1A1, G0S2, ZMYM2, FIS1, ARHGAP29, ATF3, COBLL1, SLC25A13, CXCL13, HSPH1, F13A1, PLAAT3, AZGP1, ASNS, HSPB8, SLC7A8, ZBED2, H2AC6, PTK2, CHN2,
H2BC5, DUSP5, PEG10, DOCK9, ETS1, STK39, JUNB, GPNMB, BAZ2B, RNF6, CTSH, CTNNAL1, ANKRD10, H2BC9, BEX4, CXCL9, H1-2, KRT18, LEF1, FGL2, SHTN1, TXNDC9, GADD45A, CUX1, HMGCS1,
RHOB, GLRX, ASPN, EIF5B, TNFSF10, TMEM176B, EPB41L3, PICALM, LSM5, HPN, COL5A2, SLC7A11, MICU2, CD163, CD55, STAT6, ISG15, NUP58, RGS5, SAT1, CXCL14, BTG2, RNPS1, GUCY1A1, IFI27,
CTSZ, CST3, EPHX1, HECA, IRS2, RNASE1, USP47, TCEAL9, MAFB, PDP1, PTP4A3, NIBAN1, CXCL10, MET, GDF15, FOSB, CILP, FILIP1L, PTPRD, IFI30, GRN, CCNA2, AKAP9, TIPARP, GNG11,
PALMD, SYBU, MCM2, IFRD1, ABHD3, TSC22D1, SOCS1, FOXO1, MAN2A1, ARG2, CDKN1A, SERPING1, TYROBP, IDO1, BAG3, CLIC2, MTCL1, BASP1, DDAH1, SLC7A5, PBXIP1, EGR1, ITSN2, MAP4K3, PIK3C3,
TACSTD2, SGK1, IGF2R, MIR22HG, ABAT, HLA-DQA1, PHACTR2, TES, NAMPT, CCL19, TNNC1, PLAAT4, GLUL, CLGN, KDM6A, ATP6V1C1, SENP6, MMP9, NUAK1, WASL, GABARAPL1, WARS1, C1S, TFPI2, KLHL9,
PLA2G4A, CCN3, ATP2A3, SYNE1, TSPYL5, ATP13A3, DYNC1I2, MICAL2, SERPINB8, SPARCL1, VWF, QPCT, ZCCHC2, DNAJA1, SELENBP1, RNF167, RNF19B, CTSL, WDR19, EIF4G3, ALDH2, BHMT2, BST2, NFE2L2, KRAS,
FRS2, NT5C3A, CLU, LY96, DEPP1, GULP1, CCP110, WFDC2, PRSS8, C2, ATP6V1G1, NEAT1, C1QA, GRB14, IL1RN, SEC62, PSAP, RETREG1, PPFIBP2, ELMO1, MT1M, RTN2, NAV2, PPP1R15A, FBN2,
ZDHHC11, TARS1, MAP3K7CL, KANK1, NFE2, TGFA, SOWAHC, PLXNA2, HCRTR1, FRY, NPC2, TGFBI, RAB7A, SORBS2, MECOM, TFF3, LAMP3, PDE1A, ACTA1, CCL8, MARCHF6, SOD2, THBD, NR4A1, PLOD2,
ACVR1, ALOX5, TPD52, MDM2, HPSE, AMOTL2, ITGAM, GAB2, TPD52L1, NOX4, RGS16, CXCL11, CYRIA, HHEX, CRYAB, USP32P2, MLLT11, DLX5, COL15A1, CST1, C5AR1, SERPINF1, PLA1A, RND3, MEST

Decreased expression (249):
RPS4Y1 PCNA S100A7 RARRES1 CXCL12 GABRP KDM5D HS2ST1 GAS1 FCGBP EIF1AY PLK1 SPARC FERMT1 PRKCA CCDC85B LAMP5 GPM6A IDH2 PITX3 SRPX GPM6B ITM2A XPO7 SLC25A6
CXADR ID3 IMPDH2 DHRS7 RPS5 CYTL1 OXA1L PDGFRA APEX1 TCN1 WFDC1 ANXA6 G3BP1 NTS COX5A CEMIP INAVA CXCL5 FABP7 HOPX FDX1 PODXL SNRPB RNASET2 SMAGP
TFDP1 ELANE DDX3Y PI3 GYPC CAMK2N1 RBM34 LRRN3 YTHDF1 DERA CDC20 SNAP25 NREP CDC42 FAR2 ZFP36L2 TMX4 SERPINB3 S100A8 NR2F1 ZNF185 SOX10 ACTA2 TMEM230 SMAD3
BAALC CD96 OLFM4 TFF1 TFAP2C GMDS S100A9 DET1 VDAC1 CCNB1IP1 CEP15 SLC6A8 STK10 TYRP1 KYNU JAM2 PGAM1 PRDX4 FGFR3 MARCKSL1 SKIC8 RPL14 KRT14 LAGE3 NHP2
CLCA1 JPT1 KRT5 SLC25A5 ATP5F1C PARP2 CPNE1 H1-10 NPM1 PIP UNG PTGER2 FEZ1 PCYOX1L CRYBG1 TM4SF4 TSPAN3 RPL13 PAMR1 HAUS4 ADH5 ADCY3 PPIB PTDSS1 MAGEA3
CCNG1 RNH1 SUCLG2 SRGN DCXR PRTN3 DUOX2 CYC1 FASN UQCRC2 CETN2 NUSAP1 TRH LY6D EIF4EBP1 GRB7 ARPC5 OGFOD3 PROM1 KRT19 ID1 ADRA2A AKT3 CLEC11A SLC35F2
SLC2A4RG DMBT1 NUCKS1 EIF3F DEFA5 DCUN1D4 YBX1 PSMD10 PDE4B DPH5 BCL11A GSTA4 YWHAB GLO1 SMARCD2 POPDC3 PRIM1 NEBL LAPTM4B NPR3 HBD SNHG14 COLEC12 GLDC IL10RB
USP9Y HACD1 ADISSP LIG1 ALDH9A1 BAMBI MIA CDC42SE1 CLDN8 EIF3K SORBS3 SUMO3 KRT81 CREB3L2 HIGD2A RBBP4 SSR2 PCSK1N CSNK1E FLRT3 MACIR TPM2 IVNS1ABP PTPRZ1 HEY1
MUC5AC RFC5 MME DHRS3 NELL2 PAPPA GUCY2C ATRAID CSTA ADSL PNP APOD MMD CDH17 CSRP3 HOXB7 NID1 THYN1 S100B DLST NRGN TENT5A MKKS PEX2 ALDH3B2
SRP72 XYLT1 COX4I1 RPS14P3 EEF1D TIMM9 SEPTIN9 ABCG2 ATP5MC2 FH KRT15 MAB21L2 EIF3I CHPT1 EPRS1 HSD11B2 CEP57 MRC2 BMERB1 NME4 MAT2B RPL8 CZIB MRPL12

Set: PSKH2
protein serine kinase H2.  (NCBI Entrez Gene Database, 85481)
Link: https://ncbi.nlm.nih.gov/gene/85481
